Organism: Homo sapiens
Source: Enrichr library HDSigDB Human 2021
Set type: gene signatures collected for Huntington's disease research
Resource: https://www.hdinhd.org/

Genes (132):
A2M, ABCA8, ADAM19, ADAMTS7, AHNAK, ALDH1A2, ANGPTL4, AXL, CALML5, CAVIN1, CCN4, CD248, CDC42EP4, CGNL1, CNN1, COL12A1, COL23A1, COL2A1, COL5A1, COL6A2, COL6A3, COLEC12, CPED1, CRISPLD1, CRISPLD2,
CSRP2, CTSK, CYP1B1, DAP, DDR2, EBF1, EBF3, EFNA5, EGFLAM, EMILIN1, EMP1, EPHA8, FBLIM1, FBLN1, FBN1, FGFR2, FKBP10, FLNC, FN1, FOXC1, FOXP2, GHR, GLIPR2, HDAC7, HOXB3,
HOXB4, HOXB5, HOXB9, HOXC8, HSPG2, IFITM1, IFITM2, IFITM3, IGF2BP1, IGF2BP3, KANK2, KCTD12, LAMA1, LAMA2, LAMA4, LAMC3, LGR4, LHFPL6, LIMD2, LOX, LOXL2, MFAP4, MICOS10-NBL1, MRC2, MYADM,
MYL9, NBL1, NGFR, NOTCH2, NPR3, NYNRIN, OAF, OLFML3, P3H1, PARVA, PCDH18, PDGFRB, PDGFRL, PDZRN3, POSTN, PPP1R1A, PTK7, PTPN13, RBMS1, RBMS2, RCSD1, RDH10, RHOJ, RHOU, RIPOR2,
SCUBE1, SDC1, SEC24D, SERPINF1, SERPING1, SFRP1, SH3PXD2A, SLC38A4, SMAD3, SNHG18, ST6GALNAC3, TEAD2, TENT5A, TEX15, TFPI, TGFBI, TGFBR3, TMEM132C, TMEM150A, TMEM39A, TNC, TNS1, TPBG, TWIST1, UACA,
UTRN, VAMP5, VAMP8, WIPI1, WNT5A, WWTR1, YAP1

Gene set: eVLMC Embryonic Vascular And Leptomeningeal Cell Markers PMID30078729
Study: PMID:30078729
